# A549 M344 100NM 24H

Organism: Homo sapiens
Source: Enrichr library Sciplex Drug Perturbation Signatures 2025
Set type: genes differentially expressed after treatment with a drug or compound
Resource: https://jaspar.elixir.no/

Up-regulated or higher (500):
COL5A2 RBFOX2 FADS2 SLC35F3 ARHGAP18 RORA ECH1 CKAP4 SLIT3 SLTM FBXO46 UBASH3B KRT19 BICD1 RBL1 H4C3 AGR2 MEGF8 KRT18 PRSS23 ATAD1 ZNF777 ITGB5 RPS17 RPS12
LARP1 DNTTIP2 PIGT RPS28 PFKP RPS27A MPZL1 RPS2 CCT6A ROCK2 SLC30A7 MYADM CAVIN1 KDELR1 EYA4 TOM1 CRTAP MUSK ALDH3A1 HACD2 ELOF1 RDH11 SCML2 SERINC5 TNFAIP8
MFHAS1 ATP2B1 DIAPH1 TNS3 GPS2 HSP90AA1 PRDX5 CTNNA2 ARL4C SLC16A5 PCYOX1 SLC38A10 GON4L PRKCE ITGA3 WWC1 TRIM25 MYO1B THOC5 KIAA0319 ZSWIM5 CADM1 PURA RPL27A PRKDC
SNX6 CLSPN SNRNP70 ABHD3 ZBTB38 EIF3B SERPINE1 LCOR GOPC ASXL2 TMEM123 GABRB3 PA2G4 RBM26 LAMB1 TMEM106B BRCA1 DTL ZMYND8 IL13RA1 AHNAK2 RPL12 MYH9 TMBIM6 WDR35
TGFB2 POLR2L MMD ATP1B1 FLNB RPL26 PGRMC2 GTF2I RPLP0 PHTF2 SLC12A2 CDK12 EIF4G1 TPM4 PALLD KPNB1 SORD CYTH1 LRRC1 PLEC ESD MDH1 U2SURP PARD3 DKK1
RPL32 UNC13A RPLP2 MUC5AC L2HGDH FAT1 TMTC3 RSRC1 DNMT1 BSG FANCI CALM1 SRBD1 TBC1D1 ANTXR1 HACD3 ATAD2 IMMP2L MTIF2 CCT7 CCND1 GUCY1A2 CNKSR3 PDIA6 HELLS
AP2B1 PPM1H CDKAL1 ACLY GLO1 TUBB SLC16A4 SRPK2 TUBA1B MORC4 KDM5A FILIP1 VEZT ARHGAP5 ZNF217 TBC1D5 RPL7 PTP4A2 RAN H3-3B SCAMP3 TRIM37 RPLP1 ENOSF1 CYP24A1
CDC50A CTSD HADHA ARHGAP11B EHD2 TMEM156 RPS27 FTL NUCKS1 SPATS2 GLI2 RPL6 IGFBP4 KRT7 CSE1L SYPL1 PON2 RRM1 SRRM1 CANX CC2D1A TRAPPC9 AGPAT3 TPT1 EEF1A2
RPL28 EIF1 CLDN2 GTF3C1 CDCA4 PKM CD109 SFTPA2 AKAP12 TM9SF1 ACTR2 CERT1 CYB561 RBM15 SERPINE2 TENM3 RPL36A S100A10 COL4A6 SPTBN1 XRCC5 NCOR2 MAGI2 CSNK2A2 LRP10
POTEF PABPC1 SLC7A11 AHNAK RPS15 RRBP1 NFIA CDCP1 MDH2 RPL13A CALU P3H4 LDHB CHGB ABHD2 CNNM1 THSD7A COXFA4 APLP2 STRA6 MRPL13 AUP1 AK1 IQCB1 EPHB2
NRP2 ERC2 VPS13A DNAJC22 ITGB1 GNB1 PTGS2 MYBBP1A PPFIA1 CDK6 RPL34 GJD3 RNF217 STT3A STAT6 NUCB1 LRRFIP2 PDLIM5 ANLN FOXJ3 AP1S3 SMIM14 ARPC2 TAX1BP1 NIPSNAP1
P4HB RNF145 EPB41L4A ASAP1 LRP1B CEACAM6 BMP6 POLR2I PLOD2 IGF2R DSG2 BRI3BP ADAR TM4SF1 GPX2 CD151 CEP350 CSRP1 SFMBT2 DENND1B G3BP1 RTF1 TBCE RSL1D1 ANKRD12
B3GALNT2 SND1 CLPTM1 MAVS GRIN2B RPL8 ADGRG6 RPL35 PARD6B PRAG1 ITGA6 GALNT10 PPIB MACROD2 ZNF12 MAP1B GREB1L BLVRB PIGM SFT2D2 CDC25B RALGAPA2 SNF8 ACTN4 MTCL1
TMED2 CSDE1 ARHGDIA CD59 HSPB1 EEF2 KIRREL3 COPE UACA WDR33 KLF5 GSTP1 BMP2K HNRNPC NRCAM CUEDC2 SPG21 GLG1 BASP1 CRIM1 S100A6 ATRX COA1 GOLPH3L STX4
ALDH1A1 TSPAN14 RPRD2 TCF7L2 ZNF780B FLNA NRIP1 TMSB4X UBE2E2 MYCBP2 EIF4G2 RBM28 PLCE1 LRBA TANC2 FRMD3 GSPT1 HOMER2 KRT8 BBX NUP107 DOCK5 LMAN2 RAB33B PTPN2
DENND5B CPNE4 ENAH SYT1 AKR1C3 CLTC SMC1A PTPRF APLP1 ARL6IP1 UST BCL2L1 SYT17 QARS1 SMYD3 RPL15 ATF6 MYO9A LIMS1 WDSUB1 SHTN1 EPS15 ASPH DOCK3 SNX5
FRMD5 PTMA BFAR RSPO3 EXOC4 CAMTA1 TMX1 SNTB2 ARHGAP35 ZNF16 TNRC18 STAG2 IGF2BP1 MYH10 ELP2 TGFB1 AKR1C2 SERF2 TUBGCP2 MAGT1 CNN2 RABAC1 ERBIN XPO6 PDE4B
CEP164 TMSB10 STK32B PRR11 EIF5AL1 RPS3 WWTR1 TSC22D1 DCBLD2 SUCO RAD51B DCLK2 GAPDH OSMR IPO5 SLC48A1 KTN1 HSPA5 CNNM2 CDC27 NRG2 ALDH3A2 TMEM245 SLC1A5 LARP4
PCCA USP14 ACTG1 CHD6 CYTH3 LMAN1 COBLL1 CLU TIMCC RDX UBL4A TGM2 PAIP2 ANXA1 EEF1B2 IGF1R SCAP NDUFAB1 VCL GPRC5A LRIG1 UBE3D PDS5A TLN1 CDC42BPA
CD44 BCAT2 ANO10 CALM2 THSD4 APOO SIL1 RHOBTB1 CTSB GOLIM4 ITGB4 TRAM1 RTN4 CUTA CALR ABHD12 CLOCK AGO3 BCCIP KIDINS220 PSMB1 MRPL30 SEMA3C TEAD1 DNM3

Down-regulated or lower (499):
ANKRD17, CHPT1, CYSTM1, NSD2, PCDHB16, FNDC3B, TMTC2, PCSK6, ARID1A, CDR2, MTUS1, FBXO11, ANXA4, TRPC4AP, TCF12, VPS13B, RNF216, SVIL, GSR, CPPED1, HP1BP3, MKLN1, SCAMP1, LOC112694756, RABGAP1L,
SIK3, CIAO2A, PIGL, ARRB1, MARK3, DSCAM, GLIS3, SLC45A4, NCOA2, CD2AP, UBE2G1, EBF1, TCEA1, RBPMS, GTSE1, RIOK3, YBX3, WSB1, WDR70, EMSY, PRRC2B, KIF14, PTK2, MORF4L1, MUC5B,
QSER1, MAPK14, GRAMD1A, SLC22A23, ADAMTS10, MDM4, GPR135, CUL4A, CPNE3, ORC4, PSME4, RIN2, SEC31A, CNTNAP3B, TGFBI, ANKRD11, PAFAH1B1, GMCL1, RNF19A, SFXN4, ARFGEF1, HAGH, RUSC2, TAOK3, SMURF2,
ARID2, SEPTIN10, FAF2, HPCAL1, CDK17, MSRB3, ELMO1, TIMM50, VPS35L, AURKB, NFX1, RAPH1, VPS54, VAV3, CCND3, UBN1, PACSIN2, DIP2B, ADD1, USP25, ARHGEF28, USP36, USP34, SETD5, ATE1,
RASEF, ACYP2, CAPRIN2, PCBD2, SSH1, CNOT10, LPAR1, GTF2IRD1, MED13L, CAPZB, SCARB1, NFAT5, ZBTB20, POLR2A, ANKRD27, HADHB, TALDO1, CARS1, TRAPPC12, FSD1L, DSCAML1, EXOC6B, TNRC6A, ZNF292, MAML3,
PHC3, ZFAND5, SUPT3H, EPDR1, ABCC1, GDI2, TAF15, DENND4C, GATAD2B, KCNT2, IKBKB, CYRIB, LPP, CSTPP1, GTF3C2, RAP1B, ASXL1, RBM23, CHD9, LUC7L3, DLG1, NR1D2, UBE2Z, P4HA1, TRA2A,
PRKACB, CLMN, CBX5, ARL15, CRTC3, UBN2, CERS6, SLC22A3, CLASP2, SLC41A2, PLEKHH2, SLC37A3, ARHGAP42, IQGAP1, GFM1, TNPO3, GOLGA4, FLVCR1, FGD6, RNF149, VCAN, TNFRSF10A, KDM6A, KIAA0232, LGSN,
CKAP5, RALGAPB, LARGE1, FGA, ACACA, STX8, PLS1, GPCPD1, KDM2A, CREB3L2, YWHAE, FHIT, FAM107B, NRP1, FBXO17, PSD3, SLK, TMC5, PPP2R5A, UBB, GRAMD1B, RACK1, MYLK, CNTNAP3, CLIP2,
PRELID2, TBC1D8, ACVR1B, DSTN, SIN3A, PATJ, HERC1, BAZ1B, PRKCA, PUM2, PTPRA, CDC25C, ZCCHC7, MLLT3, DYNC1LI2, CHORDC1, WDR20, RBMS2, PCDH9, ZNF302, PDE10A, CCNY, ALDH2, AGAP1, VTI1A,
NBAS, GMDS, USPL1, PDE4D, KYNU, CMTM8, FN1, UBE2K, PPP6R3, GULP1, B4GALT5, CDC123, ZSWIM6, C5, PTGR1, PDE3A, NAA25, MYO1E, FBXL17, HOOK3, ARID4B, OPA3, KANSL1, RGS17, FOXP1,
CUX1, SPRED2, EGLN1, SMG6, CENPF, TOP2A, RIC8B, BTBD2, RPS5, HIPK2, WDR26, PTPRK, RABEP1, SLC12A6, EIF4G3, EXT1, AKAP13, PLD5, NEDD4, ZFAND6, NRDC, TIAM2, CP, FGFR1, TNFRSF10B,
NCKAP1, INTS9, PUM3, PPP1R21, DNAJC5, SLC39A11, SIPA1L3, RPS19, TXNRD1, QRICH1, DIDO1, PDE7A, CARMIL1, EFNA5, BLTP3B, PRNP, NUFIP2, VPS26C, NPAS2, FAM222B, PIK3C2A, IGSF11, TOM1L2, UBTF, RTTN,
RAB10, MAU2, SLC25A21, PISD, NOP2, ATXN3, CUL1, MPG, EPB41L5, ANK3, BRAF, TRIO, UBE2R2, NPM1, CELF1, SEPTIN9, VPS13C, ITFG2, ANXA2, MTHFD1L, PPP2R5C, YLPM1, SLC7A5, ACSL3, ZFR,
SENP6, NEDD4L, PROC, CAPNS1, CLASP1, PTPN3, CENPP, PLCB1, SLC3A2, AP1G1, NFATC3, CEP112, STK24, KDM3B, ABLIM1, BRIP1, GBE1, ABTB2, ASH1L, ARHGAP29, GIGYF2, CIP2A, R3HDM1, EPB41L1, IGF2BP3,
REEP3, DDX46, KPNA6, COL4A4, FUS, USP7, GALM, NBEA, AP2A2, WDR45B, ARHGAP32, MEF2D, SLC6A6, PCBP2, GPRIN3, RAB1A, MDM2, CMIP, CCNI, ATP1B3, AOPEP, PSEN1, FGG, PSMD5, RBFOX3,
LRMDA, UBTD2, XPO5, DNMBP, CACNA1D, TAOK1, AP1M2, HUWE1, ELL2, ARHGAP26, AGFG1, CBFA2T2, APP, TLK1, AFF4, ZBTB4, GPHN, SPIDR, ELF2, AHI1, MED13, RARB, DCAF10, TFPI, ADAM17,
URI1, CA12, TANK, FMNL2, MVP, LPGAT1, PIAS1, BRD4, AKT2, WWOX, EPB41, LARP4B, VCP, LGALS12, UBXN2A, NT5C2, AKR1B10, ATXN7L1, STIL, GLYR1, MYOF, PPP4R3A, TACC2, MCU, JMJD1C,
METTL16, MACF1, RB1, KCMF1, TM4SF20, MLLT10, SREBF2, CENPK, ABL2, CCDC142, NUMB, JUP, POLR1A, PDGFD, BIRC6, DENND5A, PTGES2, MYO10, SNX25, APPBP2, RHPN2, THRAP3, HGD, DAPK1, UTRN,
PRC1, SLMAP, PHF21A, ZNRF3, PIP5K1A, RNF213, MED27, KDM4C, SMAD3, BPTF, GCLM, ADIPOR2, LRRK2, NFE2L2, DPY19L1, SLC23A1, VPS53, LLGL2, POC1B, MAP2K4, USP24, SEC23A, MLPH, APPL2, STK38,
PRPF4, GPC6, RAD9A, RBM47, ABCC3, ATRN, SHANK2, CNTN1, CACNA2D1, R3HDM2, TNPO1, MKI67, NCOA1, AVL9, CTBP2, OPHN1, EML4, CUL5, SQSTM1, LSM12, ITCH, PDE8A, NCOR1, SFSWAP
